GSE197555 1 V 3 TRAMETINIB HUMAN
Homo sapiens, Enrichr library RummaGEO DrugPerturbations 2025

Study: GSE197555
Set type: genes differentially expressed after treatment with a drug or compound
Resource: https://rummageo.com/

Up-regulated or higher (1281):
ABCA1, ABCA2, ABCC3, ABCG1, ABHD17C, ABHD6, ABLIM3, ACAD8, ACADVL, ACO1, ACOT7, ACSL4, ACVR1B, ACY1, ADAM12, ADAMTS12, ADAMTSL3, ADARB1, ADD3, ADM2, ADORA2B, ADPRHL1, ADSS2, AFAP1L1, AFAP1L2,
AGAP2, AGR2, AHCYL1, AHR, AIFM1, AK2, AK3, AK5, AKAP17A, AKR1B1, ALDH2, ALDH5A1, ALDH9A1, AMIGO2, AMN1, ANAPC13, ANGPTL2, ANGPTL4, ANK1, ANKRD27, ANKRD28, ANKS6, ANP32B, ANPEP, ANTXR2,
ANXA10, ANXA6, ANXA8L1, AP1S1, AP2B1, APEH, APEX1, APIP, APLN, APLP2, APOBEC3B, APOBEC3C, APOC1, APOH, APOL1, APOO, APP, AREL1, ARF3, ARHGAP11A, ARHGAP19, ARHGAP23, ARHGAP26, ARHGAP31, ARHGEF16,
ARHGEF2, ARHGEF4, ARHGEF6, ARL13B, ARL14, ARL4C, ARMC6, ARSG, ARSJ, ASB2, ASB4, ASF1B, ASIC1, ASNS, ASPM, ATF4, ATP1A3, ATP5F1B, ATP5F1C, ATP5MC1, ATP6V1B2, AURKA, AVL9, AXL, AZIN2,
AZU1, B4GALT4, BACE2, BAHCC1, BAIAP2, BAIAP2L2, BAX, BCAM, BCAR3, BCAT1, BCKDHA, BCL2, BCL2L1, BCL2L12, BCL6, BET1, BET1L, BHLHE40, BIRC5, BMERB1, BMF, BMP4, BRCA1, BRD9, BSCL2,
BTBD17, BTBD19, BTNL9, BUB1B, BUB3, BUD23, BUD31, C12orf75, C12orf76, C19orf53, C1orf146, C1QBP, C1QL1, C1QTNF1, C2CD4C, C3, C5, CA13, CACNA1G, CACNA1H, CACNG6, CADM4, CALCOCO2, CAMLG, CAPRIN2,
CARS1, CBX7, CCDC106, CCDC198, CCDC25, CCL4, CCL5, CCN2, CCN3, CCNA2, CCNB1, CCND1, CCNG1, CCNI, CCNJL, CCT8, CD44, CD68, CD82, CD99L2, CDC23, CDC25A, CDC25B, CDC25C, CDC50A,
CDC6, CDCA2, CDCA3, CDCA4, CDCA5, CDCP1, CDH11, CDH4, CDH6, CDK1, CDK18, CDK2, CDK5RAP1, CDK5RAP2, CDK5RAP3, CDKN1C, CDKN3, CDPF1, CEBPB, CEMIP, CENPA, CENPF, CENPH, CENPM, CENPV,
CEP131, CEP152, CEP250, CFAP300, CFAP418, CFH, CGB2, CH25H, CHAD, CHAF1A, CHEK1, CHEK2, CHGB, CHST11, CHST15, CHST2, CIB2, CITED2, CITED4, CKAP4, CKAP5, CKB, CKLF, CKS1B, CKS2,
CLDN1, CLDN2, CLEC2D, CNKSR3, CNTFR, CNTNAP3B, COA1, COCH, COL12A1, COL13A1, COL21A1, COL27A1, COL4A1, COL4A2, COL6A1, COL6A2, COPZ1, COQ8A, COX8A, CP, CPE, CPEB4, CPM, CPT1A, CPXM1,
CRAT, CRH, CRLS1, CRY1, CSAG3, CSE1L, CSF1, CSGALNACT2, CSNK1E, CTDSPL, CTNNAL1, CTSA, CTSB, CTSC, CTSL, CTSV, CUL9, CUTA, CX3CL1, CXCL1, CXCL8, CYP1B1, CYP4V2, CYTIP, DBF4,
DBF4B, DCAF10, DCAF7, DDB2, DDC, DDX10, DDX11, DDX54, DDX60, DENR, DEPDC1, DEPDC1B, DHDDS, DHPS, DHTKD1, DHX40, DHX58, DLGAP5, DMAC1, DMBX1, DMKN, DNAH14, DNAJC15, DNAJC22, DNAJC8,
DNHD1, DNMT1, DOCK4, DPAGT1, DPH1, DPM3, DRAP1, DRD1, DTWD1, DTX2, DTX3, DUS1L, DUSP4, DUSP6, DUT, DZIP1, ECM1, ECT2, EDEM3, EDN1, EEF1E1, EEF1G, EEF2, EFEMP1, EFTUD2,
EGR1, EHBP1L1, EIF1, EIF2A, EIF2AK1, EIF2B2, EIF2S3, EIF3D, EIF3E, EIF3K, EIF4A1, ELFN2, ELOVL3, ELP2, ELP3, ELP5, EML2, EML4, ENC1, ENOPH1, ENTPD4, ENTREP3, EPAS1, EPB41L4B, EPHA2,
EPHB4, EPN2, EPOR, ERFE, ERLIN1, ERLN, ERMP1, ERO1B, ERP44, ERRFI1, ESAM, ESYT1, ETFA, ETFB, ETV4, ETV5, EVA1A, EVA1C, EXOSC5, F13A1, F2R, F2RL1, FAM110B, FAM133A, FAM167A,
FAM216A, FAM234B, FAM3C, FAM43A, FAM89A, FANCG, FAT4, FBL, FCGRT, FCHO1, FDXR, FGA, FGB, FGF13, FGL1, FIBCD1, FILIP1, FKBP10, FKBP2, FLRT1, FLRT3, FMNL3, FOSL1, FOSL2, FOXK1,
FOXL1, FOXQ1, FRMD4A, FSCN1, FSTL4, FTSJ1, FXYD5, FYN, FZD4, G2E3, GABRA3, GABRB3, GALC, GALNT10, GANAB, GART, GAS7, GCHFR, GDA, GDF15, GHDC, GJA1, GLIS1, GLO1, GMNN,
GMPS, GNAI1, GNG12, GNG2, GNL3, GNPDA1, GOLGA7B, GOLM1, GOLT1A, GPCPD1, GPR141, GPR88, GRAMD2B, GRB10, GRB14, GREM1, GRID1, H2AJ, HACL2, HAP1, HAS2, HAS3, HAUS5, HAUS6, HDAC1,
HDAC5, HDHD2, HEG1, HERC5, HEXB, HIF1A, HIP1, HIPK2, HLA-B, HLA-DMB, HLTF, HMGA1, HMGA2, HMGB1, HMGB2, HMGB3, HMGXB4, HMMR, HNRNPC, HOMER2, HOXA10, HOXB8, HRNR, HS3ST3B1, HS6ST1,
HSD17B11, HSD17B14, HSD3B1, HSDL2, HSP90B1, HSPA12A, HSPA5, HTN3, HYCC1, HYOU1, IARS1, ID1, IER3, IER5, IFI16, IFI44, IFIT1, IFIT2, IFIT3, IFITM2, IFITM3, IFNB1, IFNGR1, IFNGR2, IFNL1,
IFNL3, IGDCC4, IGF2, IGF2BP2, IGFBP1, IGFBP4, IGFBP6, IGSF9B, IL11, IL20RB, IL31RA, IL6, IL7R, ILF2, IMPDH2, INCENP, INSR, IQGAP2, IQSEC2, IRAK2, IRF2BP1, IRF2BP2, IRF2BPL, IRS2, IRX3,
ISG15, ISG20, ISOC2, ISYNA1, ITGA10, ITGA2, ITGA3, ITGA5, ITGA6, ITGB2, ITGB3, ITGB4, ITGB5, ITIH2, ITIH5, ITPRIP, JAG1, JAK2, JAK3, JAZF1, JCAD, JUP, KAT2A, KAZALD1, KBTBD2,
KCNH4, KCNK2, KCNK5, KCNN4, KCNQ5, KDSR, KIAA1549, KIAA1549L, KIF12, KIF20A, KIF21B, KIF2C, KIF4A, KIFC1, KIFC3, KIN, KIRREL3, KLHDC3, KNCN, KNSTRN, KNTC1, KRR1, KRTAP11-1, KSR1, KYNU,
L1CAM, LAMB1, LAMC2, LARS1, LBR, LDHB, LEMD2, LETM2, LETMD1, LGALS3BP, LGALS8, LGALS9C, LGR4, LHCGR, LIF, LIMA1, LIMK1, LIPH, LLGL1, LMAN1, LMNB1, LMTK3, LOC102724560, LPAR1, LPCAT1,
LPCAT3, LPCAT4, LPIN2, LRIG1, LRP10, LRP12, LRP5, LRR1, LRRC4B, LRWD1, LSM12, LSM7, LTAP1, LTBP3, LTBP4, LUM, LY6E, LYAR, LYPD1, LYRM1, M6PR, MACROD1, MAFA, MAFF, MAGEA6,
MAGED4, MAL2, MAN1A1, MANF, MAOA, MAP2K6, MAP3K10, MAP3K7CL, MAP3K9, MAP4K3, MAPK11, MAPKAPK3, MAPT, MARCKSL1, MARS1, MCAM, MCM3, MCM7, MCM8, MCRS1, MCTP1, MDC1, MDK, MED13L, MED14,
MEGF6, MEIOB, MEST, METTL15, METTL27, MEX3A, MFHAS1, MFSD2A, MGAT5B, MIIP, MIS18A, MIX23, MKI67, MKKS, MLEC, MLXIPL, MMAB, MMD, MOB3B, MOGAT3, MORC4, MOXD1, MPP2, MRC2, MRPL10,
MRPL13, MRPL37, MRPL42, MRPL43, MRPS15, MRPS16, MRRF, MSH5, MSX2, MT2A, MTA2, MTFP1, MTG2, MTHFD2, MTUS1, MXRA7, MYEOV, MYO18A, MYO19, MZF1, MZT1, N4BP3, NABP1, NACA, NADK2,
NANOS1, NAP1L1, NAT14, NATD1, NBPF10, NCAPD2, NCAPG, NCEH1, NCOA3, NCR3LG1, NDC80, NDUFA2, NECTIN2, NEDD9, NEK2, NEMP1, NF1, NF2, NFATC1, NFE2L3, NFKBIZ, NHERF1, NHERF2, NIBAN2, NID1,
NID2, NINJ1, NIPSNAP2, NKD1, NKX2-3, NKX3-2, NLGN2, NMNAT2, NNMT, NOA1, NOAZFP, NOC2L, NOP53, NOP56, NPAS2, NPC1, NPM1, NR1D2, NR1H3, NRG2, NSD2, NT5E, NTHL1, NTMT1, NTPCR,
NUCB2, NUDT22, NUDT3, NUF2, NUP107, NUP205, NUP210, NUS1, OAF, OAS1, OAS2, OAS3, OASL, OGFRL1, OLFM1, OLFML3, ORAI2, OSBPL10, OSMR, P2RX5, P2RY1, P3H3, P3H4, P4HB, PA2G4,
PACSIN3, PADI1, PADI2, PAF1, PAIP2, PANK1, PANK4, PAPPA, PAQR5, PARP1, PBK, PCCB, PCDH7, PCDHGA5, PCED1A, PCED1B, PCGF2, PCGF6, PCNA, PCSK6, PCSK9, PDAP1, PDCD2, PDE10A, PDE2A,
PDE7B, PDIA3, PDIA4, PDIA6, PDK2, PDK4, PDLIM5, PEX5, PGAP2, PGGHG, PGPEP1, PHB2, PHC2, PHF1, PHF10, PHF19, PHF21B, PHGDH, PHLDA1, PI4K2A, PID1, PIGK, PIH1D1, PIK3R5, PIM2,
PIMREG, PITPNC1, PKN3, PLAUR, PLD5, PLD6, PLEKHA4, PLEKHA5, PLEKHG5, PLEKHG6, PLEKHH2, PLIN4, PLK3, PLPP3, PLPP6, PLPPR2, PLPPR3, PLSCR1, PLSCR4, PLXNA2, PLXND1, PMAIP1, PNISR, PODXL, PODXL2,
POLD1, POLR3D, POLRMT, PON2, PORCN, PPARG, PPIF, PPIH, PPM1F, PPM1L, PPP1R16B, PPP1R18, PPP1R9B, PPP2R5C, PPP5C, PPT1, PPT2, PPY, PRAG1, PRG2, PRIM1, PRKAG2, PRKAR2B, PRKCA, PRKCE,
PRKCH, PRKCSH, PRKD3, PRMT1, PRNP, PROCA1, PRODH2, PROS1, PRPF40B, PRR11, PRR16, PRR7, PRSS23, PSAT1, PTGER2, PTGER4, PTGES, PTGFR, PTGR2, PTGS2, PTH2, PTP4A2, PTPN12, PTPRA, PTPRE,
PTTG1, PTTG1IP, QPCT, QSOX1, QSOX2, RAB1B, RAB20, RAB29, RAB34, RAB37, RAB3B, RAB3D, RACGAP1, RACK1, RAD21, RAET1E, RANGAP1, RAP1GAP, RASA3, RASGRF2, RASL11A, RASSF10, RASSF3, RASSF9, RBFOX3,
RCL1, RCN1, RDH10, RECQL4, REEP2, REEP6, REXO2, REXO5, RFC4, RFC5, RFK, RGS3, RGS9BP, RIGI, RIN1, RIPK4, RNASEH2A, RNF157, RNF26, ROBO1, RPH3AL, RPL12, RPL14, RPL15, RPL18,
RPL19, RPL21, RPL22, RPL23, RPL23A, RPL26, RPL27A, RPL29, RPL3, RPL36A, RPL5, RPL7, RPL7A, RPN2, RPRD1A, RPS10, RPS18, RPS24, RPS3A, RPS6, RPS6KA3, RPS6KC1, RPS8, RRAGD, RRBP1,
RRM1, RSAD1, RSL24D1, RTN2, RUMY1, RUMY2, RUMY3, RUMY4, RUNX2, RUNX3, RUVBL2, SACK1D, SALL4, SAPCD2, SAR1A, SARS1, SARS2, SCARA5, SCD5, SCN1B, SDHD, SDR16C5, SEC13, SEC14L1, SEC24C,
SEC61B, SECISBP2, SEL1L3, SEMA4B, SEMA6B, SEPTIN4, SERINC5, SERPINE2, SERPINH1, SFRP1, SFT2D1, SFXN1, SGPP2, SH2B2, SH2B3, SH3GL3, SH3PXD2A, SH3RF3, SHANK2, SHB, SHMT1, SHMT2, SIPA1, SIPA1L3, SKA2,
SLC11A2, SLC12A7, SLC16A3, SLC16A5, SLC16A6, SLC1A1, SLC1A3, SLC1A5, SLC1A7, SLC20A1, SLC22A23, SLC23A1, SLC25A22, SLC25A5, SLC25A6, SLC2A13, SLC31A2, SLC35D2, SLC35D3, SLC35F2, SLC35G2, SLC35H1, SLC38A1, SLC38A2, SLC39A7,
SLC4A11, SLC4A4, SLC4A7, SLC6A15, SLC7A2, SLFN5, SLIT3, SMAD6, SMARCB1, SMCO4, SMOC1, SMOX, SNAP25, SNAPC1, SNRPA1, SNRPB, SNRPF, SNX10, SOCS3, SOCS6, SOD2, SOX2, SPAG5, SPDEF, SPOP,
SPRED1, SPRED2, SPRED3, SPRY1, SPRY4, SPSB1, SPTB, SPTLC3, SQOR, SREBF1, SRGN, SRP68, SRP72, SRPRA, SRPX, SSR1, SSR2, ST3GAL1, ST3GAL5, STARD8, STK17A, STK32B, STMN1, STMN3, STN1,
STX1A, SUB1, SUDS3, SULT1C4, SUMO2, SUN1, SUSD2, SUV39H1, SVIL, SWI5, SYN1, SYNGR1, SYT12, SYT6, TAC4, TACC3, TAF15, TAF1D, TAF3, TATDN1, TBC1D16, TBC1D2, TBC1D30, TBC1D8, TBCA,
TBXAS1, TCEA2, TCF21, TCOF1, TDP1, TEAD3, TENM2, TENM4, TENT5A, TESC, TFAM, TFPI, TGFBR2, TGIF2, TGM2, THEMIS2, THRB, THSD4, TIAM1, TIMELESS, TIMP1, TK2, TLE6, TM4SF18, TM4SF4,
TMC6, TMC8, TMED4, TMEM101, TMEM107, TMEM130, TMEM132A, TMEM135, TMEM147, TMEM156, TMEM158, TMEM160, TMEM178A, TMEM203, TMEM205, TMEM60, TMEM68, TMEM92, TMX1, TNFRSF10B, TNFRSF11B, TNFRSF1B, TNFRSF21, TNFSF10, TNIK,
TNNC1, TNNT1, TNRC18, TNS2, TNS4, TOMM20, TOP1, TOP1MT, TOP2A, TOP3A, TOR4A, TOX2, TPBG, TPT1, TPX2, TRIAP1, TRIB2, TRIB3, TRIM65, TROAP, TRPA1, TSEN34, TSFM, TSPAN13, TSPAN15,
TSPAN5, TSPAN6, TSR1, TVP23B, TWIST1, TXNDC5, TYMS, TYSND1, UBA2, UBALD2, UBASH3B, UBE2L6, UBE2S, UBE2T, UBE2V2, UBLCP1, UCHL5, UIMC1, UNC13A, UNC13D, UNG, UPK1B, UPK3B, UPP1, UQCRC1,
UQCRFS1, USP11, USP19, VASN, VCAM1, VCAN, VCY, VGF, VMP1, VPS37D, VSIG10L, WAC, WARS1, WDR27, WDTC1, WFS1, WHRN, WIF1, WIPI1, WLS, WNK2, WNT6, XBP1, XPO7, XPOT,
XTBD1, XYLT2, YARS1, YEATS4, ZC4H2, ZFAND1, ZFYVE19, ZHX3, ZIM3, ZNF146, ZNF215, ZNF227, ZNF260, ZNF274, ZNF316, ZNF395, ZNF419, ZNF462, ZNF496, ZNF503, ZNF530, ZNF536, ZNF581, ZNF584, ZNF585A,
ZNF607, ZNF608, ZNF615, ZNF717, ZNF875, ZSCAN18

Down-regulated or lower (1351):
AACS AADAC AAK1 ABCA3 ABCB1 ABCB6 ABCC1 ABCC2 ABCC4 ABCD3 ABCG2 ABHD12 ABHD2 ABHD3 ABHD4 ABI1 ABI3BP ABTB2 ACBD5 ACLY ACOT11 ACOT9 ACTN1 ACTN4 ACTR10
ACTR2 ACTR3 ADAM10 ADAM15 ADAM9 ADCY7 ADCY8 ADCY9 ADD1 ADGRG1 ADGRG2 ADGRL2 ADI1 ADM AFAP1 AFTPH AGFG1 AGPAT2 AGPS AHNAK AHNAK2 AKAP13 AKR1C1 AKR1C4 ALDH1A1
ALDH1A3 ALDH1B1 ALDH3A1 ALDH4A1 ALOX5AP ALPK2 ALS2CL AMFR AMMECR1L AMOTL1 ANKRD11 ANKRD33B ANKRD52 ANKZF1 ANO6 ANP32A ANXA1 ANXA11 ANXA13 ANXA3 ANXA4 ANXA5 ANXA7 ANXA8L1 AP1G1
AP1G2 AP1S3 AP2A2 AP3S1 APPL1 ARF5 ARHGAP1 ARHGAP17 ARHGAP21 ARHGEF11 ARL2BP ARL6IP5 ARNT2 ARPC1A ARPC2 ARPC4-TTLL3 ARPC5 ARRB1 ARRDC4 ASB1 ASL ATAD2B ATF3 ATG16L1 ATIC
ATL3 ATP1B1 ATP2A2 ATP2B4 ATP6V0A1 ATP6V0D1 ATP6V0E1 ATP8B1 ATP9A ATXN10 ATXN1L ATXN2 AUP1 B3GNT7 B4GALT1 B4GALT5 BAAT BAG1 BAZ2B BCAS1 BCL2L11 BCL2L13 BCL2L15 BCL9L BCLAF1
BCOR BDKRB2 BFAR BICDL1 BICRA BIRC6 BLVRB BMP1 BMPR2 BNIP2 BOK BRCC3 BRMS1L BTBD1 BTG1 BZW1 C1orf116 C1QTNF6 C1S C5AR1 CA8 CAB39 CACNG4 CADM1 CALD1
CALM1 CAMK2D CAP1 CAPN1 CAPN10 CAPN2 CAPNS1 CAPZA2 CASK CASTOR2 CAV1 CAV2 CAVIN1 CAVIN2 CAVIN3 CBX2 CCAR1 CCDC102A CCDC80 CCDC85A CCDC85C CCDC9B CCL2 CCN5 CCNY
CCNYL1 CD151 CD24 CD38 CD59 CDA CDC42BPB CDH17 CDH2 CDK2AP1 CDK6 CDKL2 CDKL5 CDKN1B CDR2L CDV3 CEACAM19 CEACAM5 CEACAM6 CELSR1 CEMIP2 CERT1 CFLAR CGN CHD3
CHD9 CHML CHMP1A CHORDC1 CHST13 CHST3 CIAPIN1 CILK1 CILP2 CLASP1 CLCF1 CLCN3 CLIP1 CLIP4 CLK3 CLN6 CLSTN1 CLTC CLTCL1 CLU CMIP CMPK1 CNDP2 CNEP1R1 CNN2
CNN3 CNNM3 CNNM4 CNOT1 CNOT11 CNOT12 CNPPD1 CNRIP1 CNTN1 COG4 COL11A1 COL4A3 COL4A4 COL7A1 COLEC11 COMMD7 COMT COMTD1 COPB1 COQ10B CORO1C CORO7-PAM16 COTL1 COX20 COX5B
CPA4 CPEB2 CPLX2 CPNE2 CPPED1 CREB3L2 CREBBP CRIP2 CROT CSK CSNK1D CSRNP1 CSRP1 CTIF CTNNA1 CTNND1 CTTN CUEDC1 CUX1 CXADR CXXC1 CYB5R3 CYFIP1 CYP20A1 CYP26B1
CYP4F11 CYP4F3 CYP51A1 CYTH3 DAB2IP DAG1 DAGLB DAPK1 DARS1 DBI DBN1 DBNDD1 DCAF6 DCTN1 DCTN2 DCTN5 DDR1 DDX18 DDX23 DDX5 DDX60L DEF8 DEGS1 DEGS2 DENND11
DENND3 DEPP1 DGKA DGKD DGKH DHCR24 DHRS3 DHRS7 DHX15 DHX38 DHX57 DHX9 DIAPH1 DIDO1 DIO2 DIS3L DIS3L2 DKK1 DLC1 DLG5 DNAJA1 DNAJB1 DNAJB2 DNAJB4 DNAJC5
DNMT3B DOCK10 DOK7 DPP3 DSG2 DSPP DSTN DTX3L DUSP14 DUSP3 DUSP8 DYNC1H1 DYNC1I2 DYNC1LI2 DZIP1L E2F6 ECPAS EDC4 EDN2 EEF2K EEIG1 EFHD2 EFNA1 EGFR EHD2
EHD4 EIF2AK2 EIF2AK3 EIF4G1 EIF4G2 EIF5 ELF3 ELOF1 ELOVL1 ELOVL5 ELOVL7 EMB EMC10 EML1 ENAH ENO3 EPB41L1 EPB41L4A EPB41L5 EPDR1 EPHX1 EPPK1 EPS8L2 ERC1 ERC2
ESYT2 ETS2 EXOC5 EXOC6B EXOSC6 EZR FA2H FAF2 FAHD1 FAM114A1 FAM131B FAM13A FAM168B FAM20C FAM222B FAM234A FANCL FARP2 FASTK FAT1 FAT3 FBLIM1 FBN1 FBN2 FBXL6
FBXO11 FBXO31 FBXW2 FBXW5 FERMT2 FGD4 FGD6 FGFR1 FGFR4 FKBP9 FLII FLNA FLNB FLNC FLRT2 FLVCR1 FNBP1L FOXA1 FOXC1 FRAS1 FRK FSCN2 FSTL1 FSTL3 FUBP1
FUS FXYD2 FZD5 G3BP2 GABARAPL1 GABRE GADD45B GAL3ST1 GALM GALNT1 GALNT15 GALNT2 GATA6 GBE1 GBP2 GCLC GCLM GCNT2 GCNT3 GDE1 GDPD5 GEN1 GFER GFRA1 GIPC1
GIT1 GIT2 GJA9 GLG1 GLIS2 GLS2 GLYR1 GMFB GNPDA1 GOLGA8S GORASP2 GOT2 GPC1 GPC6 GPD2 GPRC5A GPRC5B GPRIN2 GPS2 GPX2 GRIN2B GSDME GSN GSPT1 GSR
GSTP1 GTF2I GTF3C1 GUCA2A GUCY2C GXYLT1 HACD2 HADHA HADHB HAVCR1 HCFC1R1 HDHD3 HDLBP HEATR3 HEATR5A HERC4 HGH1 HGSNAT HKDC1 HMGCR HMGCS1 HMOX1 HMOX2 HNF1A HNF1B
HNRNPA0 HNRNPA3 HNRNPU HOGA1 HOXC13 HOXD4 HP1BP3 HPCAL1 HPS1 HRH2 HS1BP3 HS3ST6 HSD3B7 HSF4 HSPA1A HSPA1B HSPA2 HSPB1 HSPB8 HSPD1 HSPG2 HTR1D HUNK ICAM4 ID3
IDH1 IDNK IFFO2 IGF1R IGF2BP1 IGFBP3 IGFBP7 IGSF11 IGSF3 IL1R1 IL32 IL3RA ILK ILRUN INAVA INF2 INHBB INO80E INPP4A INSL4 INTS3 IQGAP1 IRF1 IRS1 ITFG1
ITGB1 ITGB1BP1 ITPRIPL2 IVNS1ABP IWS1 JADE2 JAG2 JAK1 JARID2 JDP2 JKAMP JPT2 JUN JUND KANK2 KANSL1L KANSL3 KATNIP KCNAB2 KCNB1 KCNJ16 KCNK1 KCNK6 KCTD15 KCTD20
KDM3A KDM5D KDM6B KIAA0319 KIAA0930 KIAA1217 KIDINS220 KIF13A KIF1C KIF3C KIFC2 KLB KLF2 KLF6 KLF7 KLHL21 KLHL23 KLHL25 KNOP1 KRCC1 KRT18 KRT19 KRT4 KRT8 KRT80
KRTAP5-2 LACTB2 LAMA4 LAMB3 LANCL1 LAPTM4A LARP1 LASP1 LATS2 LCE3D LCLAT1 LGALS3 LGSN LHFPL2 LIMCH1 LIMS1 LITAF LMAN2L LMBR1 LMCD1 LMF2 LMNA LMNB2 LMO4 LMTK2
LNX1 LOC102724428 LONP2 LONRF2 LOXL2 LPIN1 LRPPRC LRRFIP1 LRRFIP2 LRRK1 LRRN2 LURAP1L LXN MACIR MAFK MALL MAN2A1 MAP1B MAP1LC3B MAP3K14 MAP3K2 MAP3K21 MAP4 MAP4K5 MAP7
MAPK8IP3 MARCKS MARCOL MARVELD2 MAT2A MATCAP1 MATN2 MATN3 MAVS MAZ MB MB21D2 MCU MDGA1 MEAK7 MEGF9 MELTF MEMO1 MFSD12 MFSD6 MGAT4B MGLL MGRN1 MGST1 MICAL3
MICOS10-NBL1 MICU1 MINDY2 MISP MITF MKNK1 MLKL MLLT11 MLLT3 MLPH MLXIP MMGT1 MMP24 MMP24OS MMP7 MON1B MORF4L1 MPC2 MPG MPP3 MPRIP MPZL1 MRAS MRTFA MRTFB
MSMO1 MSN MSRB1 MSRB3 MT1A MTCL1 MTSS2 MUC12 MUC16 MUC3B MVD MVP MXD4 MYADM MYD88 MYH10 MYH9 MYL12B MYL9 MYO15B MYO1B MYO1D MYO1E MYO5A MYO5B
MYOF MYOM3 MYORG MYPN N4BP1 NAA60 NAAA NAB1 NACC2 NADSYN1 NAGK NANOS1 NAPRT NBDY NBEA NBEAL2 NCF4 NCKAP1 NCOA4 NCOA5 NCOR2 NDEL1 NDRG1 NDST1 NEDD4
NEO1 NFATC2IP NFKB2 NFX1 NHEJ1 NHSL3 NIFK NLRP2 NME4 NMI NOL3 NOL6 NOTCH3 NPBWR1 NPEPL1 NPIPB2 NPIPB3 NPIPB5 NPIPB6 NPRL3 NPTX1 NPY4R2 NQO1 NR0B1 NR2F2
NR3C1 NR4A3 NR5A2 NRBP1 NRBP2 NRCAM NRG1 NRIP1 NRXN3 NSF NUDT19 NUTF2 OAZ2 OBSL1 OGA OGFOD1 OLA1 OLFML2A OPN3 OPTN OR51E2 OSBPL6 OSGIN1 OXSR1 P3H2
PABPC5 PACS1 PAFAH1B1 PALLD PALS1 PANX2 PAPLN PARD3B PARD6B PARN PARP4 PARVA PATJ PBRM1 PCBP1 PCDHB11 PCDHB16 PCNX2 PCSK5 PCYT1A PDCD10 PDCD6IP PDE1C PDGFB PDGFD
PDLIM1 PDXDC1 PDXK PDZD8 PDZK1 PDZK1IP1 PEA15 PEAR1 PECR PEDS1 PER2 PERP PFKFB3 PFKP PGAP1 PGK1 PGM2L1 PHGDH PHKB PHLDB2 PHLPP1 PIEZO1 PIGQ PIK3R1 PIM3
PITPNM2 PITRM1 PKD1 PKDCC PKP3 PLA2G10 PLA2G15 PLAAT3 PLCB4 PLCD3 PLCE1 PLCH1 PLCXD2 PLD2 PLEKHA7 PLEKHG3 PLOD2 PLPP1 PLS3 PLXNB2 PLXNC1 PMEPA1 PMM2 PNMA1 PNRC1
POF1B POLR1A POLR2A POLR3C POU5F1 PPFIBP2 PPHLN1 PPL PPME1 PPP1CB PPP1R13L PPP1R21 PPP1R3C PPP2R1B PPP2R2A PPP3CA PPP4R1 PPP4R3B PRAME PRDX1 PRKAR1B PRKD2 PRKRA PROSER2 PRR14
PRRC2B PRSS3 PRXL2B PSD4 PSEN2 PSG5 PSG8 PSMB10 PSMD1 PSMD7 PSME3IP1 PSME4 PTGES2 PTGR1 PTPN14 PTPN18 PTPN21 PTPN6 PTPRF PTPRH PTPRJ PTPRK PTPRQ PUS7 PVR
PYCR3 R3HDM1 RAB10 RAB11A RAB11FIP1 RAB11FIP3 RAB11FIP5 RAB15 RAB1A RAB32 RAB35 RAB3GAP1 RAB9A RABEP2 RANBP10 RANBP2 RAPGEF1 RARB RARG RARRES1 RARS1 RASEF RASSF6 RBFOX2 RBM14-RBM4
RBM3 RBPMS RC3H1 RDX REEP5 REXO2 RGPD3 RGSL1 RHBDD3 RHBDF1 RHCG RHOA RHOB RHOD RHOF RHOU RIC8B RIOK3 RIPK1 RIPK2 RIPOR1 RMND5A RNASE1 RNASEH2A RND1
RND3 RNF103 RNF103-CHMP3 RNF114 RNF13 RNF19A RNF207 RNF34 RNF40 RNPEPL1 ROCK2 RPE RPTOR RREB1 RRM2 RSPO3 RSU1 RTKN RTL8B RTL8C RTN3 RTN4 RTN4RL2 RUSC2 S100A10
S100A11 S100A4 SACK1A SACS SAMD4A SANBR SARM1 SBDS SC5D SCAMP2 SCARA3 SCARB1 SCN9A SCYL2 SDC1 SDC4 SEC31A SELENBP1 SEPHS2 SEPTIN2 SEPTIN7 SEPTIN9 SERINC1 SERPINA5 SERPINE1
SERTAD2 SESTD1 SETD1B SETD7 SF3B1 SF3B3 SFPQ SFRP4 SFTPA2 SGCB SGCD SGK1 SH3KBP1 SH3PXD2B SH3RF2 SHPK SHROOM1 SHTN1 SIK3 SIN3A SIRPA SKAP2 SLC1A4 SLC22A3 SLC22A5
SLC25A24 SLC25A29 SLC25A37 SLC27A2 SLC29A3 SLC2A1 SLC35F6 SLC39A14 SLC3A2 SLC41A2 SLC44A3 SLC44A4 SLC45A4 SLC49A4 SLC4A2 SLC5A6 SLC66A3 SLC7A6 SLC7A7 SLC9A1 SLC9D1 SLCO2B1 SLTM SMAD3 SMAD7
SMARCAL1 SMC6 SMG1 SMIM29 SMPD4 SMTN SND1 SNN SNORC SNRNP200 SNTA1 SNTB2 SNX12 SNX27 SNX29 SNX33 SOX9 SP100 SPARC SPAST SPATA13 SPATA17 SPATS2L SPG7 SPINK6
SPOCK2 SPTAN1 SPTBN1 SPTLC2 SQLE SQSTM1 SRF SRRM2 SRSF1 SRSF2 SRXN1 SSB ST6GAL2 ST8SIA4 STARD13 STARD7 STAT1 STAT3 STAT4 STAT6 STEAP3 STK25 STK38 STK39 STOM
STS STX2 SWAP70 SYBU SYNC SYNCRIP SYNE2 SYNGR3 SYNJ2 SYNPO SYNPO2 SYT15B SYT17 SYTL2 TAFA5 TAGLN TAGLN2 TALDO1 TANC1 TANGO2 TANK TAOK2 TAPBP TAX1BP1 TAX1BP3
TBC1D10B TBC1D9 TBC1D9B TCF25 TCP1 TCP11L1 TCTA TDP2 TEKTIP1 TELO2 TENM3 TENT4B TES TEX261 TFAP2A TFG TFPI2 TGFB1I1 TGFBI TGFBRAP1 THBD THBS1 THOC6 TIA1 TIGD2
TIMP2 TIPARP TJP1 TKT TLCD2 TLCD5 TLE4 TLK1 TLN1 TLR3 TLR6 TM2D2 TM4SF20 TMBIM1 TMEM127 TMEM131 TMEM164 TMEM165 TMEM184A TMEM47 TMEM64 TMEM98 TMOD3 TMPRSS4 TMSB4X
TNFAIP1 TNFAIP2 TNFAIP8 TNFRSF11A TNFRSF12A TNPO1 TNRC6A TNS3 TOP6BL TP53BP2 TP53I11 TP53I3 TP53INP1 TP63 TPD52 TPD52L1 TPM1 TPM2 TPM4 TPPP3 TPRA1 TRADD TRAF1 TRAFD1 TRAM1
TRAM2 TRIM16 TRIM21 TRIM29 TRIM31 TRIM56 TRIML2 TRIO TRIOBP TRIP12 TRPV1 TSC22D3 TSKU TSPAN2 TSPAN7 TSPYL1 TTC7A TTL TTLL3 TTPAL TUBA1A TUBA1B TUBA4A TUBB TUBB2A
TUBB3 TUBB4B TUBB6 TUFT1 TXNRD1 UACA UBA1 UBAP2 UBC UBD UBE2A UBE2H UBE2Q2 UBFD1 UBL4A UBR2 UBR3 UBR4 UBR5 UBTF UBXN2A UCHL1 UCP3 UGDH UGT1A9
ULK1 UNC13B UNKL URB1 USO1 USP22 USP32 USP34 USP7 USP9X USP9Y VAMP8 VAPB VASH2 VAT1 VAV3 VCL VCP VEZT VGLL3 VGLL4 VOPP1 VPS13C VPS35 VPS35L
VPS50 VPS72 VRK2 VSIG2 VTN WBP1L WDFY1 WDR1 WIPF1 WIZ WNT7B WNT9A WWC3 WWP2 XPO1 XPO6 XPR1 XRCC5 YEATS2 YTHDF3 YWHAB YWHAG YWHAH YWHAQ YWHAZ
ZBED5 ZBTB38 ZBTB7B ZC3H18 ZC3H4 ZC3H7A ZCCHC14 ZDHHC7 ZFAND5 ZFHX3 ZFP36L2 ZFYVE21 ZMPSTE24 ZNF160 ZNF185 ZNF219 ZNF469 ZNF513 ZNF514 ZNF592 ZNF598 ZNF638 ZNF655 ZNF786 ZNFX1
ZYX
